# CLIC1

Organism: Homo sapiens
Source: Harmonizome dataset CM4AI KOLF21J CRISPRi Gene Perturbation Atlas
Set type: gene perturbation
Association: gene-gene perturbation associations by differential expression of gene A following perturbation of gene B
Measurement: gene expression by RNA-seq

chloride intracellular channel 1. Chloride channels are a diverse group of proteins that regulate fundamental cellular processes including stabilization of cell membrane potential, transepithelial transport, maintenance of intracellular pH, and regulation of cell volume. Chloride intracellular channel 1 is a member of the p64 family; the protein localizes principally to the cell nucleus and exhibits both nuclear and plasma membrane chloride ion channel activity. [provided by RefSeq, Jul 2008] (NCBI Entrez Gene Database, 1192)

Increased expression (206):
OXT, CABP4, PHOSPHO1, NGB, HES2, CST11, KCNK2, COL19A1, ARR3, CSF3R, FUT3, CSTL1, SEC24A, NKPD1, PPP1R3G, ADAD2, MSLN, GYPB, FNDC7, RNF222, TLR7, MYMK, PCDHGB5, CCN3, SPRR2F,
CIMAP1C, CDH17, SHCBP1L, C17orf113, H4C15, SCNN1G, SPNS2, OLFM4, SIGLEC9, CLEC20A, BNIP5, ACOD1, PDZD2, SIRPB2, GIMAP2, SLC39A5, SFTPB, ABCA4, UBE2NL, TAS2R10, MMP20, NAA11, MED26, CATSPERH, TCP11,
MLNR, INHBB, MS4A18, GNAT3, SPMIP1, ADAMTSL4-AS2, C3orf22, SSTR1, PDYN, SCGB3A1, MAL, OR51B5, SLPI, SCRT2, MYEOV, C1QTNF8, RASAL3, PIWIL1, CLDN22, UTS2, BLNK, FMR1NB, CFAP52, LY6H, PLAAT2,
MAGEB3, OASL, KLF17, PLAAT4, ENTHD1, KNG1, SEPTIN14, IZUMO3, ADGRE1, CTRC, SLC5A8, PTH1R, MCHR1, ASB11, FOLR1, KRT80, PRLHR, SLC22A11, RAB36, SLC22A9, BPI, GDPD3, GBA3, CPO, NR5A1,
GNG8, CIDEA, SLC6A20, SPRN, ANKRD62, CARD9, EPO, CD27, MOK, CLEC1A, FNDC1, LRRC46, ADAMDEC1, CRYBB2, TRIM55, C18orf63, NOG, IL40, DNTT, NIM1K, LRRK2, CH25H, ASTL, PRR35, GNA15,
SLC36A3, RIPK3, TTC22, FRMPD1, CLEC2A, CYP4B1, SPNS3, SYT8, MEIS1, MAGEC3, LOXL4, STOML3, OR14A2, LHB, ST18, TEX35, CLCA1, OSR1, GCM1, APOL6, ZSCAN4, MB, PRKAR1B, TMEM52B, C10orf90,
PLA2G5, DDAH2, HS3ST3A1, NLRP10, SLC10A4, MFAP5, TOR2A, IL27RA, ECSIT, FAM86B2, FRRS1L, OLFM2, NSD2, EPS8, CPEB4, QRFPR, NECAB2, MYBBP1A, MT1E, PLCL1, EDC3, GPR179, TAFA1, SPMIP3, PAGE4,
TMEM176A, NHS, CDC16, IL22RA1, CAMK2A, RABL2A, RFX1, RHOV, SPRYD4, GNG12, NMI, SCHIP1, IL6ST, XPOT, TAP1, ZNF385D, UPK1A, MIGA2, PDIA6, ADCY1, NME3, ELOB, NKRF, RAD54B, ELP4,
NEMP2, RRBP1, LRGUK, ATG12, DPYSL2, GPSM3

Decreased expression (101):
- TECTA (tectorin alpha)
- CLIC1 (CLIC family member 1)
- CRLF2 (cytokine receptor like factor 2)
- TSGA10IP (testis specific 10 interacting protein)
- FAM178B (family with sequence similarity 178 member B)
- TRPV3 (transient receptor potential cation channel subfamily V member 3)
- H4C1 (H4 clustered histone 1)
- FOXJ1 (forkhead box J1)
- PKP3 (plakophilin 3)
- TM4SF20 (transmembrane 4 L six family member 20)
- RRAD (RRAD, Ras related glycolysis inhibitor and calcium channel regulator)
- CHPT1 (choline phosphotransferase 1)
- SH2D7 (SH2 domain containing 7)
- VCX (variable charge X-linked)
- CORO6 (coronin 6)
- HBA1 (hemoglobin subunit alpha 1)
- ADH1A (alcohol dehydrogenase 1A (class I), alpha polypeptide)
- PCDHGA9 (protocadherin gamma subfamily A, 9)
- KIAA1671 (KIAA1671)
- ZEB2 (zinc finger E-box binding homeobox 2)
- RPS21-DT (RPS21 divergent transcript)
- TMEM225B (transmembrane protein 225B)
- SPACA9 (sperm acrosome associated 9)
- GRAMD2B (GRAM domain containing 2B)
- TMPRSS4 (transmembrane serine protease 4)
- COG3 (component of oligomeric golgi complex 3)
- C10orf67 (chromosome 10 open reading frame 67)
- TYW2 (tRNA wybutosine-synthesizing protein 2)
- GDA (guanine deaminase)
- OR2A25 (olfactory receptor family 2 subfamily A member 25)
- TAS2R5 (taste 2 receptor member 5)
- HTR6 (5-hydroxytryptamine receptor 6)
- APP-DT (APP divergent transcript)
- TDO2 (tryptophan 2,3-dioxygenase)
- ERAP2 (endoplasmic reticulum aminopeptidase 2)
- PARN (poly(A)-specific ribonuclease)
- ZMYND15 (zinc finger MYND-type containing 15)
- LAD1 (ladinin 1)
- APOB (apolipoprotein B)
- VAX2 (ventral anterior homeobox 2)
- FLVCR1 (FLVCR choline and heme transporter 1)
- HNMT (histamine N-methyltransferase)
- CXCR4 (C-X-C motif chemokine receptor 4)
- SERPINB4 (serpin family B member 4)
- TCTN2 (tectonic family member 2)
- PLA2G7 (phospholipase A2 group VII)
- ZCCHC18 (zinc finger CCHC-type containing 18)
- INHBE (inhibin subunit beta E)
- ADK (adenosine kinase)
- NIPSNAP1 (nipsnap homolog 1)
- RRP36 (ribosomal RNA processing 36)
- ADAMTS4 (ADAM metallopeptidase with thrombospondin type 1 motif 4)
- SLC16A14 (solute carrier family 16 member 14)
- MAP10 (microtubule associated protein 10)
- NDUFAF8 (NADH:ubiquinone oxidoreductase complex assembly factor 8)
- CTTNBP2 (cortactin binding protein 2)
- NOPCHAP1 (NOP protein chaperone 1)
- KIAA0319 (KIAA0319)
- CIAO1 (cytosolic iron-sulfur assembly component 1)
- NCOA6 (nuclear receptor coactivator 6)
- SENP2 (SUMO specific peptidase 2)
- SLCO6A1 (solute carrier organic anion transporter family member 6A1)
- SOX3 (SRY-box transcription factor 3)
- HEYL (hes related family bHLH transcription factor with YRPW motif like)
- CEP97 (centrosomal protein 97)
- DDX31 (DEAD-box helicase 31)
- TSPAN13 (tetraspanin 13)
- ZW10 (zw10 kinetochore protein)
- IKZF5 (IKAROS family zinc finger 5)
- DTX3L (deltex E3 ubiquitin ligase 3L)
- VMA21 (vacuolar ATPase assembly factor VMA21)
- TBPL1 (TATA-box binding protein like 1)
- GSPT2 (G1 to S phase transition 2)
- ANKLE1 (ankyrin repeat and LEM domain containing 1)
- RGS5 (regulator of G protein signaling 5)
- PALS2 (protein associated with LIN7 2, MAGUK p55 family member)
- SERPINB1 (serpin family B member 1)
- RDH14 (retinol dehydrogenase 14)
- WDR54 (WD repeat domain 54)
- RASD2 (RASD family member 2)
- YTHDF1 (YTH N6-methyladenosine RNA binding protein F1)
- CPNE4 (copine 4)
- NFU1 (NFU1 iron-sulfur cluster scaffold)
- VEZT (vezatin, adherens junctions transmembrane protein)
- ASPN (asporin)
- BRD2 (bromodomain containing 2)
- HCN1 (hyperpolarization activated cyclic nucleotide gated potassium channel 1)
- PCDHA5 (protocadherin alpha 5)
- BSG (basigin (Ok blood group))
- ABI3BP (ABI family member 3 binding protein)
- DPP6 (dipeptidyl peptidase like 6)
- SYCE3 (synaptonemal complex central element protein 3)
- ZNF486 (zinc finger protein 486)
- ITPRID2 (ITPR interacting domain containing 2)
- KY (kyphoscoliosis peptidase)
- NDUFA11 (NADH:ubiquinone oxidoreductase subunit A11)
- GALNT12 (polypeptide N-acetylgalactosaminyltransferase 12)
- PURA (purine rich element binding protein A)
- TRABD2A (TraB domain containing 2A)
- JAKMIP3 (Janus kinase and microtubule interacting protein 3)
- ABITRAM (actin binding transcription modulator)
